Organism: Mus musculus
Source: Enrichr library RNAseq Automatic GEO Signatures Mouse
Set type: genes differentially expressed between conditions of a GEO RNA-seq study

Up-regulated or higher (250):
Tha1, Podn, Pkdcc, Nemp1, Cux1, Adm, Dok7, Prodh, Cyp4b1, Abca6, Six5, Clip1, Sphk2, Cnppd1, Ctdsp2, Ypel3, Tfdp2, Nav2, Fv1, Ppp1r3b, Chd7, Fry, Ednra, Wnk2, Zfp524,
Rasl10a, Adcy9, Ldlrap1, Furin, Cnst, Mettl21e, Mon2, Tbx5, Rps25-ps1, Swt1, Npc1, Gys1, Sik2, Gigyf1, Pfas, Wdr31, Ctnnal1, Mturn, Gm14654, Plcb2, Mctp1, Slc31a2, Ptprf, Pias4, Herpud1,
Slc2a12, Cry1, Eeig1, Pou2f1, Zfp827, Bmp4, Ints6l, Rsrp1, Glns-ps1, Npat, Prox1, Tppp, Tchh, Traf3ip2, Sidt2, Slc6a17, Susd6, Grin2c, Acad10, Map3k5, Sin3a, Gse1, Fryl, Rfx2, Zfp750,
Fam161b, Rorc, Scn10a, Rreb1, Grm1, Ocrl, Ash1l, Rfx1, Corin, Qsox2, St3gal1, Hexd, Igf2r, Txndc16, Cfap61, Dusp16, Spen, Sfxn5, Shroom2, Slc24a4, Zer1, Kcnc3, Srrm2, Ift46, Sorbs1,
Gm15583, Tnrc6b, Ep300, Klk1b26, Rfx3, Hivep3, Tbl1xr1, Krabd3, Gm21698, Dhtkd1, Tbc1d5, Itpr2, Art5, Fntb, Tmt1a, Capn10, Per2, Pi4k2a, Hsd11b1, Gm2011, Gpt2, Crebl2, Cth, Ppp4r1l-ps, Acot11,
Dag1, Maco1, Foxj2, Ryr2, Thrb, Rbl2, Slco3a1, Arhgap26, Ptch1, Kcnt1, Acox3, Adnp2, Smarca2, Card19, Dnm3, Glcci1, Ptprg, Acer2, Gm6161, Herc1, Nopchap1, Bdnf, Slc46a3, Rnf31, Vps13a,
Mga, Adamts7, Nhsl1, Atf6, Cbx2, Slc2a1, Uvrag, Plcd1, Fmo1, Mxi1, Kmt2e, Atg13, Miip, Trim39, Khnyn, Lonrf2, Ppfibp2, Odad1, Gm12918, F3, Clec1b, Kdm6b, Ambra1, Cdkn1b, Dvl2,
Tmtc1, Smtnl2, Plin4, Dido1, Cntrl, Abca2, Scaf4, Phactr2, Tnrc6c, Cdk2ap1rt, Zbed6, Pde4d, Arhgap10, Hectd4, Lrp4, Dhrs3, Mapk1ip1, Pitpnm2, Cpeb3, Ubr2, Cobll1, A930018M24Rik, Ybx2, Ift140, Amotl2,
Naa60, Zcchc2, Atp10d, Lonrf1, Rgs6, Rassf9, Bik, Mccc1, Baz1b, GM26602, Ca14, Mecp2, Vps37b, Ctnna3, Hhex, Mms19, Carmil3, Pcnt, Cacna1c, Myh14, Fhod3, Stox2, Cdan1, Gypc, Zfp467,
Pdzd2, Atcay, Klhl3, Mitf, Cep97, Gm15446, Fmo2, Map7, Igf1r, Prr14, Rnf39, Ankzf1, Gm37515, Foxo3, Adgrl1, Ccbe1, Gramd1b, Trafd1, Tnik, Efnb3, Cpeb2, Kcnj2, Sox6, Tns1, Sharpin

Down-regulated or lower (249):
Gm20449 Ranbp1 Acsl5 L3hypdh Syt2 Fyn Nr1d1 Cyrib Myl12a Pcdhga8 Zfand6 Tnfrsf12a Pla1a Gnaz Ppic Naa50 Sec61a1 Nherf4 Espl1 Birc3 Rassf2 Nherf2 Taf9 Klhdc8a Col3a1
Tmem119 Serpina3i Ostc Ankrd1 Arhgap6 B4galt4 Tnfaip8 Golt1b Limk1 B3galt2 Rgs5 Enpep Adam10 Mmrn2 Ctps1 Manf Rcn1 Lpin2 Hsp90b1 Ptma Nop56 Mtpn Ccdc88c Jam3 Traf1
1500009L16Rik Wdfy4 Slmap Col6a2 Eif4a1 Rbp7 Gm5796 Cox19 Ifi30 Gimap6 Fbxl22 Chrna10 Bloc1s6 Col6a1 Pltp Cript Tafa2 Trnau1ap Fbn1 Cdk1 Runx1 Ttll7 Tnfaip8l1 Gm12481 Mvp
Dcaf13 Mettl9 Ell2 C330018D20Rik Ppp1r14b Ces2e Aida Uri1 Nat2 Rpl39-ps1 Man1c1 Prep S100a6 Anxa5 C1qtnf2 Trpm3 Hsp90aa1 1110059G10Rik Aldh18a1 Ywhaz Prkar1a Lmnb2 Gck Socs2 Septin2
S100a16 Tsc22d4 Gli3 Dact3 Coa5 Rgcc Crispld2 Septin3 Marcksl1 Clmp Nutf2 Arf4 Itga6 Cacnb2 Acta1 Stx11 Ostf1 Myo7a Fbln5 Mc1r Nop58 Lpar1 Polr1e Folr2 Yes1
Ssna1 Mamdc2 Tgfb2 Sh3bp5 Pdia3 Ankrd23 Eif5 Serpina3h Kit Ptpn22 Itm2a Resf1 Mrpl20 Gng12 Rab21 Ret Scx Scube2 Cdh4 Tmem255b Il13ra1 Marchf1 Ufl1 Plxdc1 Cxcr4
Retnla Esm1 Anxa7 Scml4 Pacsin2 Adora2b Ifrd1 Synpo2l Itga11 Gm2237 Pald1 Gm9443 Cd248 Tmx1 Tspan9 Nkain1 Inpp4b Mylk4 Slc24a3 Unc93b1 Capn3 Ace2 Tomm5 Gm44845 Lnx2
Col5a3 Tram1 RP23-145I16.3 Slc39a11 Tmsb4x B3glct Per1 Chac1 Loxl2 Grip2 Sh3tc1 Ednrb Impact Itga9 Cdkn1c Nqo1 Rps6ka2 Hacd1 Ahcyl Stk17b Sla Relb Eif1a Cplx2 Rras2
F2rl3 Prrg1 Calr Calm1 Spon2 Aopep Hapstr1 Loxl1 Plpp1 Gsap Dnajb4 Bok Cspg5 Btla Trib1 Ddx3x Ckap2l Gm3667 Iqgap2 Sema7a Gm10288 Gemin6 Mxra7 Tax1bp3 Clspn
Slc30a1 Casq1 Smoc2 Plaat1 Rap1b Hif1a Hacd2 Chchd4 Grik4 Tspan12 Aldh1a2 Thy1 Gm44126 Pdia6 Tceal7 Sytl4 Col15a1 Dclk1 Kctd12 Qki Hectd2 Arpc5 Pola1 Slc9a9

Gene list: Sunitinib Sorafenib Suggest Cardiotoxicity GSE98973 1
Study: GSE98973
